# Esmolol-27 mg/kg in Saline-Rat-Heart-1d

Organism: Rattus norvegicus
Source: Enrichr library DrugMatrix
Set type: genes differentially expressed in rat or human cells and tissues after a compound
Resource: https://ntp.niehs.nih.gov/drugmatrix/

Up-regulated or higher (323):
Plec Dus1l Ube2b Arap1 Itgb1 Scn7a P4hb Bhlhe41 Pola2 Npy Myh11 Slc38a2 Ndel1 Hipk1 Anxa5 Prkar1a Vegfb Tcp1 Prdx1 Ppp2r1b Hmga2 Dab2ip Enc1 Cryab Sec11a
Ppm1a Ppm1b Phlda1 Ppp4r1 Pdk2 Dlat Pecam1 Slc2a4 Sorbs2 Anp32e Srsf11 Asic3 Inhbe Armc10 Tarbp2 Cd63 Serpini2 Tns1 Uqcrc2 Bsg Rock2 Shank3 Tmem14c Hspb7 Flna
Nrep Sec31a Dcn Hopx Gfm1 Hao2 Cs Txn1 Phb2 Ghdc Nnt Git1 Katnbl1 Mfn2 Arf5 Cavin2 Laptm4b Tpm4 Popdc2 Per1 Slain2 Jam2 Ccn2 RGD1561181 P2rx5
Igfbp5 Myh9 Ifngr1 Abcc1 Rack1 Eif4a1 Lhfpl6 Ptgfrn Adam10 Pcsk6 Mmrn2 Cox5a Gpr21 LOC100125365 Sod2 Ilk Ttn Polr2f Eln Tob2 Lmod2 Ece1 Hltf Rheb Dapk1
Calm2 Lmcd1 Rpl39 Hprt1 Resf1 Sptbn1 Pttg1ip Rcan2 Rpl10 Ppfibp1 Pdk4 Rps6 Cav1 Sertad1 Slc25a3 Arid2 Fhl2 Gsta2 Mapk6 Ubr5 Myadm Tmem212 Mlycd Casq1 Vps51
Hnrnpa1 Ndrg4 Pcca Trnt1 Samm50 Gask1b Cpeb4 Rtn1 Nexn Mtch2 Ppp4r3a Plekhb2 Akt1 Alox15 Ldhal1 Tmem134 Tagln2 Anxa2 Trim63 Slc16a1 Acadvl Tfrc Efnb3 Hadh Lamb2
Smim7 Timm23 Fxyd2 Bnip2 Postn Acta1 Ola1 Trim72 C19h1orf198 Cox7b Asxl1 Adamts1 Acvr1 Baat Enpep Dsp Eif4e2 Pxylp1 Slc25a4 Bpnt1 Tuba1b Ppp2ca Mrfap1 Nedd4 Vdac3
Tnfsf12 Atp5pb Cpd Cdv3l1 Pitpnb Ivns1abp Pld2 C1h11orf58 Spag9 Poglut3 Acsl1 Hadhb Alas1 Srsf5 Rnf10 Sparc Fhl1 Atp1b3 Vamp4 Shmt2 Mxd4 Hacd1 Arhgap21 Cyp4b1 Tmem65
Cavin3 Tspan12 Pdlim1 Mtus1 Herpud1 Csrp1 Zfp330 Map3k12 Kcna2 Rab11a Itga7 Clns1a Gadd45a Dhrs7c Col4a1 Ubqln4 Ywhah S100a4 Cops4 Sdcbp Atp5mc2 Emc10 Hrc Ccng1 Pdlim3
Sesn1 Anxa1 Wsb2 Folr1 Calm3 Abhd8 Dennd5a Cfl1 Coa5 Gdi2 Prps1 Nptxr Clic4 Alpk3 Tln1 Npm1 Rmnd5a Hnrnpk Atf3 Gmpr Fgf9 Zeb1 Casq2 Pmpca Canx
Ppp1cc Tln2 Arf4 Dot1l Aldh3a2 Sltm Sh2b1 Rita1 Uso1 Psmb7 Ctbp1 Abi1 Golga7 Macroh2a1 Bri3 Map4k3 Pla2g5 Pgap6 Cox6a2 Fh Ctsd Plcg1 Cd36 Gja1 Grpel1
Bzw1 Clk4 Csrp3 Fam107a Amhr2 Actn2 Aoc3 Atp5po Abra Tpd52l1 Ppp1cb Hnrnpm Xirp1 Rrp7a Vim Perp Rps15 Plat Sh3bgr Strn4 Sparcl1 Mrps5 Ccdc47 Glod5 Psmc2
Use1 Ucp2 Rps19 Schip1 Gpx3 Klf9 Ndufb10 Ceacam9 Tnfrsf12a Hfe Nipsnap1 Itm2c Tceal9 Cycs Inha Rps17 Eif5b-ps1 Acad8 Hspb8 Dstn Acadm Prdx2 Map2k1

Down-regulated or lower (277):
Zfand6 Txnip Dnpep Zfp36l1 Jkamp Mrpl45 Ndufa10l1 Rnf7 Cd74 Tmem204 Inpp5a Rnf130 Retsat Mrps24 Adprhl1 Snx3 Pkig Bach1 Mpc1 Rbbp7 Rps20 Fez2 Tacr1 Glul Nptn
Psenen Hibadh Anapc11 Cox8b Atp5mc3 Tmem38a Ndufs2 Dlc1 Usp14 Selenop Tm9sf2 Atp5f1d Ndufs6 Nlgn2 Amfr Timm10 Mcrip2 Arl8b Rpl29 Esd Hmgb1 Napa C1qbp Ca14 Mylk3
Dffa Akap17a Lgals1 Sypl1 Tspan3 Arl2bp Pxmp2 Mrps28 Larp4b Klf4 Fos Atp5mf Ccni Sdhb LOC100910973 Cdc42 Ptpn11 Pccb Cox15 Ptgr2 Rbbp6 Fkbp1a Aldh6a1 Mrpl3 Btf3
Ppp1r3c Phospho1 Fth1 Spink8 Hbs1l Atosb Ybx1 Hspb6 Ivd Nap1l4 Ybx3 Atp6v1c1 Ndufb7 Clu Nudt3 Pcsk7 Clta Zc3h15-ps3 Ppa1 Rhot1 Cops6 Ndufb5 Prph Ldhb Jade1
Pnp Tpm1 Coq9 Rps5 Gabarap Acat1 Tsen34 Tubb4b Eef1g Ltbp4 Pgp Ier2 Icam2 Pth2r Dlgap2 Nme2 Nop10 Serpina3c Lamtor2 Ndufaf8 Igfbp6 Ptp4a3 Brd3 Hk1 Prpf19
Prkra Pcbp1 Rps8 Mrpl41 Arhgef7 Swi5 C20h6orf136 Rps11 Kdelr1 Rras2 Nit1 Adora3 Atp5f1c Ets2 Tpt1 Etfb Grn Mtss1 Mif Atp5f1a Kgd4 Slc4a3 Asb8 Ndufb8 Gbe1
Pts Acyp1 Htra3 Rere Ccnd2 Ndufv2 Csde1 Srsf3 Dram2 Mybpc3 Psme1 Qki Hint3 Baiap2 Fam162a Rnase4 Myl3 S100a16 Fblim1 Cops9 RT1-Da Sdhd Uqcrh Coq10a Sf3b2
Ip6k1 G0s2 LOC494529 Fabp4 Atp6v0b Tmem147 Smad5 Fam89b Mtx2 Immt Fundc1 Fbxw5 Wdr83os Lamb1 Mrps16 Hhatl Dst Ubl3 Tmem126a Afg3l2 Banf1 Emc2 Mrpl16 Ndufa3 Cpt1b
Gpc1 Ldaf1 Churc1 Atp5mc1 Vtn Ndufs7 Pmvk Btbd1 Crat Plpp3 Smap2 Rps3a Pecr Tmed2 Tmem256 Park7 Ppp2cb Atp1b1 Pxdn Hspa8 Rarres2 Rpl6 Mrpl27 Cxxc5 Sert1
Pacc1 Mrps35 Tpbg Slc7a1 Cidea Depp1 Lamp1 Fam120a Chpt1 Mmp2 Mrpl42 Lman1 Eef2 Ctdsp1 Mrps23 Eef1b2 Hypk Stard7 Ran Nudt4 Rbpms2 Mrpl30 Irak1 Cul3 Bckdhb
Hspa5 Tnni3 St3gal6 Numb Gtf2h5 Icam1 Acot13 Ibsp Clic2 Hsbp1 Rpl32 Cox7a2l Rpl23 Ddit4l Ltap1 Ccl6 Psmb4 Slc4a1ap Ak3 Hcfc1r1 Cyb5a Ndufa5 Zfp638 Derl1 Ckm
Sorbs1 Maf1
